# OPN4 knockdown 96h A375

Organism: Homo sapiens
Source: Enrichr library L1000 Kinase and GPCR Perturbations
Set type: genes differentially expressed after knockdown, knockout, mutation or overexpression of the named gene
Resource: https://clue.io/

Up-regulated or higher (300):
ZNF764, KCNA4, N4BP2L2-IT2, FARS2, IL21, NHERF2, MLH3, HES1, RAPGEF2, TBX1, CYLC2, OR7C1, JHY, ELOVL4, SLC35A3, CEP290, PHF14, SSTR3, FAM224A, SRF, TESPA1, IL12B, NEUROG3, SERTAD3, ACSM1,
HCRTR1, HSPG2, SPAG8, LLPH, IL5, CTAGE1, SIGLEC8, RAPGEFL1, PLA2G10, PCDHA10, IL18R1, LBX1, FN3K, UST, ANKRD34C, YIPF1, POLL, PLSCR2, SEMA3D, GPR37, TAS2R7, C9ORF38, SLC2A4, GYPE, ONECUT2,
MCF2, SPHK2, RAB33A, CRYBA1, NPVF, MTNR1A, IRGQ, CHRNA10, HLA-DRB4, SLC25A30, ZNF480, GABARAPL3, OR1A1, DPY19L4, LOC100507164, MC3R, GRIK3, CEP152, RBPJL, GTF2F2, ATPAF2, KIAA1549L, TCAP, OR2H2, KCNH1,
GORASP2, DDR1-DT, MLNR, ZNF146, FKBP4, NACA2, SORCS3, LAMA1, DLX6, RABEP1, DDX3X, OR2J2, PACC1, SPTLC3, PREX2, PRND, CNTNAP2, LOC100127886, PLCE1, PAH, GOLGB1, MTSS2, LAMA4, LECT2, TIGD6,
PACS1, TMEM156, NOX3, TRPC7, EBI3, MIP, LOC100294145, FMO6P, ZMAT5, MYH15, C5AR2, ID3, SLC26A1, RNLS, BAIAP2L2, VHL, NCSTN, IFNA16, BCKDHA, CNTN5, LDB3, NFASC, TTPA, KCNK13, TLR3,
TRIM48, ITGB1BP2, B3GALT5, SOX1, CDK2AP2, CDC14B, WNT8B, PDE12, PPARA, MSH4, KCNG1, LOC100287483, OTUD7B, COL19A1, FMO5, TLL2, ITPR2, HTR7, TBL1Y, DRD4, COX6A2, FBXL18, E2F3, DDX60, DCAKD,
KRTAP9-9, NPHS1, ARHGAP24, VENTXP1, LTB4R, ATP4B, DNAI2, HAX1, TCF20, ADRA1D, PSG11, ASMT, ZNF780B, RPL7, LINC00474, MEGF8, LIPC, ROS1, ZMYM6, CDKL5, PCDHA2, PCDHB17P, MED31, DOK2, TRIM3,
TEX41, NSUN7, CHM, NOL10, GNL3LP1, DLGAP1, ZNF133, SEC24B, MTHFR, PAPOLB, RARS2, ASIC3, TNPO2, ARRB1, KCNA2, KISS1, FBXO24, LILRP2, TMOD2, PTPRH, GLUD2, DONSON, FAM182B, ELOA2, CAB39L,
RBMS2, EPS15L1, PRKCG, PVT1, PPP4R4, BTC, RASAL2, SLC4A4, H1-10, MASP2, C2orf72, LOC100131510, SLC23A2, TPMT, ZFAND3, HABP4, CBLIF, OR7E87P, DHX34, THAP9, LOC57399, PRO2012, PON1, SNTB2, OSBPL2,
GCNT4, DDX43, RGS7, LRRC1, MYC, KRT12, SLC17A1, GNA12, AFDN, TACR1, ATXN3L, PPP2R1A, FIP1L1, TNNI3K, RLN1, ALDH4A1, YY2, TMEM39A, TP53I11, TSKS, IFNA2, TAOK3, IMPG1, NPR3, HOXD9,
GRM7, ZNF343, LOC100505960, MYO15B, GSTO1, METTL16, CEP164, RIN3, CHRNB4, PDGFB, LOC92249, H2BC10, ADCY10, GARNL3, ZFP69B, MUC5B, ZCWPW1, H3-4, VPS13B, ATF7, PTPN21, MLL4, SEMA4G, GIPR, IFT140,
PUS7, TNNT3, PIGZ, TRABD, EFNB1, OCM2, PHAF1, OR3A2, ZNF557, ATP2A2, DDX49, MVK, GBX2, DCC, KRT35, SLC6A2, ARHGAP22, STX3, PRKCE, SEMA6C, ZFTRAF1, TRMT9B, MMP27, ABCB11, FTSJ3

Down-regulated or lower (300):
NDRG3, NDE1, PCGF1, ZNF384, ABCA4, SDHD, PITX2, RFPL3, FLJ11710, FOXJ1, LSM2, PRR3, ATP5PD, PHF7, ARAP1, MAFG, HTR1D, LOC100507619, PRRC1, ARF5, EFCAB6, ARSA, CNOT1, INS, HDAC4,
AMMECR1, RFC2, TMT1A, H2AC14, DLX4, RPS15A, ZBTB40, MSANTD2, DGKA, SETD4, GPR31, MLH1, TRAPPC2L, CEP170, FRS3, TRPV5, PHTF2, ABCB6, ELF2, MAIP1, CCNC, CNKSR1, DIAPH1, SLC5A5, AP5M1,
COQ3, CELA3B, ZKSCAN3, RRN3P1, GPSM2, CD4, PRKACG, DDC, ZFTA, SUOX, PCDHA9, LYL1, DSC2, RPS23, KLF5, FAAP100, PPDPF, NAGPA, SETBP1, SLC35E2B, CCNL2, SOCS7, OSBPL10, B4GALT2, LYPLA2P1,
FCGRT, MTOR, CREBZF, ZSWIM8, CCDC87, PHLDB1, FLCN, RBM4B, RMND5B, ZBTB18, ZNF3, PIAS1, APBB1, SLC38A12, SH2B1, NDUFS1, SMG6, CERS2, ASAP3, KCTD2, KDM4D, SCAF4, DNAAF5, NIT1, PIKFYVE,
ANP32A-IT1, KCNK7, VAMP5, LOC441601, MAX, MAS1, STRN3, OR7E47P, TRMT2B, RECQL4, ASIC2, SUZ12, LOC155060, AIPL1, SLIT1, NPHS2, PLA2G3, TRH, ZBTB1, GABPB1-IT1, GPI, RALGAPB, NDUFB6, INCENP, TES,
LOC399491, HTR6, PHF20L1, CARD14, RABEPK, MOSPD3, CTRL, GNPAT, EDRF1, DPF2, C14orf93, KIFAP3, MRTFB, BCL9, PKDREJ, CLDN6, RUFY2, RHPN1-AS1, PKP3, TNFRSF25, PLA2G6, CDC7, RPS14, PSMD11, ORC2,
PGP, RPL39, DAAM2, WDR45B, CSNK1A1, LDB1, PFKFB4, GABBR2, IARS2, PNLIPRP1, ADRM1, TRIM66, CHAD, ZPBP, CLDN14, IFT46, CLIP3, SYCP2, CYP2A7, PROZ, BCORL1, ESPL1, DNAH2, PSMB2, KREMEN2,
SH3BP4, NXPH4, PAK6, NAA80, ATP5ME, PPIB, LMO1, STAM, ANKRD17, A4GNT, DEPDC5, KSR1, CCR5, KATNBL1, CDC27, SDC1, OTUB1, TTI2, RABEP2, KHDC4, GIGYF2, GCGR, CLSTN1, SRD5A2, RRM2,
ADH7, GPS2, ZNF654, PRSS21, ATP5F1D, RPL13P5, PSMB1, FBP1, GRIP2, ELOB, RFX7, PTBP2, PABPN1, TOPORS, CDC25A, AVL9, TOP3A, PLK3, SRCAP, SNX10, MRPL2, NAA11, RBM5, SRBD1, C1orf35,
EVPL, PALB2, MPP3, OR1D2, KRTAP5-9, SCP2, TSPOAP1, TP53BP2, NR2C2, WDR76, SLC5A2, CFAP70, NTHL1, TMEM121, HPX, RENBP, NDUFAB1, LGALSL, SART3, CATSPERZ, IP6K1, CHAT, RMI1, HTRA2, MMP24,
MAGEF1, BUB1, TBC1D19, CDC42EP2, PNMA2, ZKSCAN1, NT5C, CHRNA2, MAP1A, WDR45, MFSD12, UMPS, RPS3A, AOC4P, GMCL1, FHOD1, MYO9A, TERF2, NUBP2, SNCG, FURIN, CANT1, CHD4, ARPIN, FAM3A,
MRC2, CLASP1, FABP4, NCALD, HFE, RIMS3, PMS1, CASP8AP2, SFMBT1, TRMT13, GON4L, SPAST, KLHL18, SND1-IT1, PTPRN, PIERCE1, CDT1, HSF2BP, TP53TG1, ZMPSTE24, LOC100129250, SAP130, CDR2L, DUSP26, B3GNT4
